Set: RORA
Organism: Homo sapiens
Source: Harmonizome dataset CM4AI KOLF21J CRISPRi Gene Perturbation Atlas
Set type: gene perturbation
Association: gene-gene perturbation associations by differential expression of gene A following perturbation of gene B
Measurement: gene expression by RNA-seq
RAR-related orphan receptor A. The protein encoded by this gene is a member of the NR1 subfamily of nuclear hormone receptors. It can bind as a monomer or as a homodimer to hormone response elements upstream of several genes to enhance the expression of those genes. The encoded protein has been shown to interact with NM23-2, a nucleoside diphosphate kinase involved in organogenesis and differentiation, as well as with NM23-1, the product of a tumor metastasis suppressor candidate gene. Also, it has been shown to aid in the transcriptional regulation of some genes involved in circadian rhythm. Four transcript variants encoding different isoforms have been described for this gene. [provided by RefSeq, Feb 2014] (NCBI Entrez Gene Database, 6095)

Increased expression (233):
SFTPB, COL20A1, KLF1, KRT17, GJA5, TMEM204, ATP13A5, IZUMO1, RNASE4, EIF4A2, IDO2, ZAN, PARP3, DCAF12L2, AMD1, RTP1, SUSD2, APOA1, GYPE, C5orf46, MAPK8IP2, PSORS1C1, KPNA3, SPATA32, SPAM1,
LGSN, PTPN20, SMIM38, FCRLB, TENT5D, HLA-DOB, LMX1B, PHF23, OR6A2, SOCS3, IQSEC3, OR10A2, RRAD, CXorf65, MAP7D3, PEAR1, HORMAD1, ALDOB, STING1, TRIM15, NDST4, PCDHB6, FOXA2, PKP1, CPHXL2,
GPR151, SOX18, OR2AG1, UCP3, AIFM3, CALHM5, CIMAP1D, NAA10, THRSP, EPCIP, CA9, TPSD1, SPNS1, BRINP2, SPRR1B, PTH2, HMGN2, MED13, GRIA2, RPE65, H3-7, TRIM73, TCAF2, ACVRL1, PLG,
LTF, CALCA, FOSL2, TNFRSF14, CLDN2, SLC25A11, PDF, SPRR2F, PLN, RS1, MYPN, ULBP1, SYT15, UNC93A, OR10AG1, ADIG, SPDYC, C1QL4, MYL10, OR2A12, C10orf67, RGS9BP, GRXCR1, LRRD1, CHADL,
ZNF728, DNAJC5G, MAP3K7CL, MS4A4A, GBP4, IZUMO3, IKBKE, INHBB, ELF5, FAM3D, NRN1, LTC4S, SLCO1B3, SPI1, SRL, CAPN9, CIMAP2, OPRM1, KNDC1, FAM163A, TMSB4X, ENTPD8, C2CD4A, NUPR1, SOD2,
KISS1, PPP1R14D, FADD, MRPL17, C8orf89, ILDR2, GABRR2, MAB21L2, GOLGA6A, GOLGA6C, EEF1D, SLC6A17, LAIR1, HSPG2, TRADD, KCNF1, SLAIN2, TAF7L, PSKH2, FSHR, CHRNA2, PRTN3, IDI2, BCL2L15, RGS4,
MOBP, PSMD11, CAPSL, GFY, OPTC, KRT34, ACSS1, OTOP3, VAV1, UTS2R, VMO1, SNRNP200, FGR, EPHA5, RBM24, ANKRD55, SCNN1D, GDPD3, B4GALNT1, KLHDC8A, SLC18A1, LACTBL1, WFDC11, AFP, IRX6,
LOXL4, TRAF3IP3, SLX1A, PSMA8, TMEM45B, IRX3, OR5A1, CLCF1, CX3CR1, RPS3A, TIMM8A, MYO1G, MRC1, CRYGN, TMC8, SPX, GOPC, LAMP5, WFDC10A, AIDA, ONECUT2, ERMN, HTR2A, ODAM, PCDHGB2,
UBE2L6, LCT, EPB41L4A, CEBPE, POF1B, ALOX15B, FGF16, MT1M, PSORS1C2, NUTM2A, ITLN1, KCNJ15, FBXO48, NLRP10, MUL1, HYKK, ACTR10, KHDRBS1, FAM3C, GIPC1, CYB5R5, TMEM94, PPP1R1B, NCAPG, WDR44,
ADORA2B, SAV1, EIF4EBP1, TIMMDC1, CNMD, PSMA2, SIAH2, PGM2L1

Decreased expression (106):
- ZNF540 (zinc finger protein 540)
- SEZ6 (seizure related 6 homolog)
- SH2D5 (SH2 domain containing 5)
- FKRP (fukutin related protein)
- RORA (RAR related orphan receptor A)
- BATF3 (basic leucine zipper ATF-like transcription factor 3)
- RASGRP4 (RAS guanyl releasing protein 4)
- ME3 (malic enzyme 3)
- NFIX (nuclear factor I X)
- MYLK4 (myosin light chain kinase family member 4)
- RHOJ (ras homolog family member J)
- PRSS35 (serine protease 35)
- PTPRN (protein tyrosine phosphatase receptor type N)
- HRH3 (histamine receptor H3)
- DHFR2 (dihydrofolate reductase 2)
- ATP6V1C2 (ATPase H+ transporting V1 subunit C2)
- RXFP1 (relaxin family peptide receptor 1)
- NPPC (natriuretic peptide C)
- SMDT1 (single-pass membrane protein with aspartate rich tail 1)
- THAP7 (THAP domain containing 7)
- HOMER3 (homer scaffold protein 3)
- TMEM100 (transmembrane protein 100)
- MFAP5 (microfibril associated protein 5)
- ARSI (arylsulfatase family member I)
- ARRDC4 (arrestin domain containing 4)
- HEPHL1 (hephaestin like 1)
- LRRC61 (leucine rich repeat containing 61)
- MED24 (mediator complex subunit 24)
- TNFRSF13B (TNF receptor superfamily member 13B)
- RPS21-DT (RPS21 divergent transcript)
- JHY (junctional cadherin complex regulator)
- CHCT1 (CHD1 helical C-terminal domain containing 1)
- QARS1 (glutaminyl-tRNA synthetase 1)
- PRR14L (proline rich 14 like)
- TMIE (transmembrane inner ear)
- LMNTD2 (lamin tail domain containing 2)
- GTSF1 (gametocyte specific factor 1)
- ORC5 (origin recognition complex subunit 5)
- PLEKHA6 (pleckstrin homology domain containing A6)
- MSX1 (msh homeobox 1)
- CATSPERD (catsper channel auxiliary subunit delta)
- TNFRSF19 (TNF receptor superfamily member 19)
- MBD3 (methyl-CpG binding domain protein 3)
- PNMA8B (PNMA family member 8B)
- LOX (lysyl oxidase)
- CCDC117 (coiled-coil domain containing 117)
- SPMIP2 (sperm microtubule inner protein 2)
- ADH6 (alcohol dehydrogenase 6 (class V))
- ZNF835 (zinc finger protein 835)
- LIN28A (lin-28 RNA binding posttranscriptional regulator A)
- GNG3 (G protein subunit gamma 3)
- KCNK2 (potassium two pore domain channel subfamily K member 2)
- EXTL1 (exostosin like glycosyltransferase 1)
- TMEM200B (transmembrane protein 200B)
- SYNE1 (spectrin repeat containing nuclear envelope protein 1)
- DXO (decapping exoribonuclease)
- GET4 (guided entry of tail-anchored proteins factor 4)
- DNAJC11 (DnaJ heat shock protein family (Hsp40) member C11)
- P2RY13 (purinergic receptor P2Y13)
- MUC19 (mucin 19, oligomeric (gene/pseudogene))
- ARL13B (ARF like GTPase 13B)
- FLRT3 (fibronectin leucine rich transmembrane protein 3)
- LGALS14 (galectin 14)
- PDGFRA (platelet derived growth factor receptor alpha)
- FADS6 (fatty acid desaturase 6)
- ARMCX6 (armadillo repeat containing X-linked 6)
- RPP14 (ribonuclease P/MRP subunit p14)
- SLC5A3 (solute carrier family 5 member 3)
- TMEM88 (transmembrane protein 88)
- POU5F2 (POU domain class 5, transcription factor 2)
- MICU1 (mitochondrial calcium uptake 1)
- MS4A12 (membrane spanning 4-domains A12)
- GRM1 (glutamate metabotropic receptor 1)
- NTNG2 (netrin G2)
- HTR1E (5-hydroxytryptamine receptor 1E)
- PIP5K1C (phosphatidylinositol-4-phosphate 5-kinase type 1 gamma)
- TMEM245 (transmembrane protein 245)
- TTC28 (tetratricopeptide repeat domain 28)
- INSR (insulin receptor)
- TAFA2 (TAFA chemokine like family member 2)
- TPRG1 (tumor protein p63 regulated 1)
- TNPO3 (transportin 3)
- ODAD4 (outer dynein arm docking complex subunit 4)
- THUMPD1 (THUMP domain 1 NAT10 acetyltransferase adaptor)
- METAP2 (methionyl aminopeptidase 2)
- VPS41 (VPS41 subunit of HOPS complex)
- CDH12 (cadherin 12)
- APELA (apelin receptor early endogenous ligand)
- NUP54 (nucleoporin 54)
- ANKRD6 (ankyrin repeat domain 6)
- FHL1 (four and a half LIM domains 1)
- RYBP (RING1 and YY1 binding protein)
- BMPER (BMP binding endothelial regulator)
- FBXW9 (F-box and WD repeat domain containing 9)
- CAPN13 (calpain 13)
- C1orf94 (chromosome 1 open reading frame 94)
- TTLL11 (tubulin tyrosine ligase like 11)
- AP3D1 (adaptor related protein complex 3 subunit delta 1)
- HDDC2 (HD domain containing 2)
- GCNT2 (glucosaminyl (N-acetyl) transferase 2 (I blood group))
- SERF1B (small EDRK-rich factor 1B)
- BCL6 (BCL6 transcription repressor)
- CADM3 (cell adhesion molecule 3)
- DDIAS (DNA damage induced apoptosis suppressor)
- ZNF695 (zinc finger protein 695)
- PDLIM2 (PDZ and LIM domain 2)
